Organism: Homo sapiens
Source: Enrichr library RummaGEO DrugPerturbations 2025
Set type: genes differentially expressed after treatment with a drug or compound
Resource: https://rummageo.com/

Up-regulated or higher (565):
HLA-DMA, EXOC6, TXNDC11, EML3, GSTK1, SIRPA, RAB27A, COTL1, CCR6, ULK2, PI4KB, RASSF1, GHDC, CWC25, DUSP7, NCKAP1L, XPNPEP1, ERCC1, VPS13C, HELQ, DPP7, TIFAB, FRMD8, MTHFR, MED15,
BTBD6, SLC25A19, PTGR3, PYROXD2, PRKCA, SSR1, DOCK2, MAP4K2, TMEM71, CCND3, CNPY3, GABPB2, ANKRD44, SNX20, DCTN3, HAAO, B3GALT6, HSH2D, INPPL1, HVCN1, CTDSP1, ERG, PDPK1, RIN3, EIF1,
CMPK1, SGPP1, LNPEP, C6orf89, ACCS, OSTF1, GAB3, CCDC88B, ENTPD1, FBXL17, KHNYN, USP40, SCRN3, GIT2, ARL2BP, SLC66A2, PSMB10, SH3BP1, SLC25A37, ADCK5, PRSS57, EMP3, ACOT2, TPT1, EVA1B,
DDOST, SERPINB6, ARPC3, FAABTP, SULT1A1, SPATA20, LRRC57, MOB3A, GRAMD4, IL10RA, RBM23, RALGAPA2, PIAS1, TRAF3IP3, SLU7, SIPA1, CD244, RABGGTA, GPSM3, PRKCSH, MACROH2A1, ZNF22, CMTM6, RHOG, MTR,
RNF6, CARD19, TET3, SNRK, RFLNB, VPS36, FNBP1, BCL2L2, IL1RAP, ARHGEF6, SLCO1B1, PLCG2, CORO1A, DBNL, C16orf54, ADGRG5, B3GAT3, IRF7, PPM1F, NINJ2, BCL3, TAGLN2, DOK3, DOK2, MAN1A2,
MIA3, MYD88, HLA-C, GMFG, RUNX1, RTF2, SOS2, ARPC5, ORAI2, SIRT2, SLC39A9, USP15, P2RY6, SLC35D1, IL10RB, RNF213, TMED5, HLX, EVL, ARHGAP9, SYTL3, LYN, ADGRE5, HCLS1, MLLT6,
LIG4, CD1E, ABI3, FAM53B, COMMD3, ENG, MTPN, USP3, STAT5A, APOL4, PEX11B, TUBGCP3, EGFL7, GUSB, STAM2, ACSS1, RALGDS, TGM2, FBXW5, ZC3HAV1L, DNM2, CFLAR, JAML, TET2, LRRFIP1,
ZNF385A, LYRM1, LONP1, PYCARD, APPBP2, PBRM1, SYNE3, SMCHD1, NAGA, THBS1, SNX14, PIK3R1, MAP3K1, AKT1, EDEM3, NUDT18, DENND4A, ODF2, HLA-E, NOTCH2NLB, MAPKAPK3, TEX264, CARD8, PRKAA1, JCHAIN,
CXCR1, MZT2B, HERC3, SASH3, DNAJB12, TTLL11, PNKD, GALE, PKN2, ISY1-RAB43, AKNA, MYO1G, STK4, C2CD2L, RAD51D, CHD1L, RAB14, HEMK1, AP1M1, RAB22A, TREML4, PLCB2, PTPN6, LDHA, KIDINS220,
MAP3K20, SLC38A10, BRI3BP, SLC35F5, SMAP2, ARHGEF2, SLC39A8, LPIN2, VPS16, SRPRA, ST3GAL1, GHITM, LYRM2, SIL1, SLC8B1, ARL8B, MAN2A2, TANGO2, GIPC3, ETFDH, BCL2, FAM89A, CD58, ARPC4-TTLL3, CYSLTR1,
CYBA, ETV6, ORAI1, PLPBP, SP140L, B2M, SHKBP1, MZT2A, UBE2J1, SLC7A8, RPS6KA3, LRRC59, CDC42SE1, ITPR2, LNPK, KLF13, ACAP1, PDCD4, SLC25A46, UCHL5, ARPIN-AP3S2, ACTR2, ARFGAP2, FCSK, PLA2G4A,
RAPGEF6, SZT2, ITGAM, STK10, SLC35E1, PIGH, ARTN, CYTH1, NME6, TFAP2E, PARP10, RASSF2, LDLRAD4, STYXL2, PKN1, ZMIZ1, SLC12A6, MFNG, SFXN4, RNPEPL1, TSC22D4, ZDHHC24, BID, FES, SUN2,
CST3, ARHGAP4, SPOP, LAMTOR3, VPS4B, ZC3H12C, PYURF, CCNY, HOXB4, SLC25A45, LRCH4, NIPAL2, ANKRD13A, SLC16A3, DOCK8, PIGB, TYK2, RNFT1, LRRC41, CRYZL1, NCOA4, LINGO3, SLC18A1, MATK, ASB8,
TRIP12, ATP6V0B, CNTRL, PPP1R9B, CDV3, RELT, APBB1IP, KIF5B, NCOA6, CD300C, ZNF410, ARHGAP27, EFHD2, NBPF14, TBXAS1, SPCS3, ZNF654, PDE3B, HOXB7, XPA, BPNT2, MYCBP2, PPP1CA, MBNL1, NIBAN1,
XRRA1, ABR, TCF25, ATF6B, RPS6KA4, WASHC3, LRRC58, ARPC1B, IFT88, MCTP2, ARPC2, TM6SF1, MTDH, FAM114A2, FBXO4, MYO1F, CENPB, NIPSNAP2, CD1B, HPCAL1, CLK3, C1RL, RAB8A, ATP10A, LYSMD2,
RNF166, PPP1R18, CAPZA1, TFDP1, SYNJ1, TACC1, TBXA2R, CMTM3, TRIM38, AGO3, DAZAP2, GMIP, FGD3, ZNF316, ADCY7, C11orf21, DPP8, C3AR1, APOL6, HPS1, CLN3, RGS19, RPS6KA1, SSBP4, ATG16L2,
TWF2, HACD4, SP100, ATP6AP1, ABHD14B, SIAE, RAB31, ARHGAP45, GPX1, CASP7, LONP2, P4HA1, DPEP2, ENTHD1, ARL6IP5, PSD4, ZSWIM8, JAK3, NABP1, IL3RA, ARRB1, DCLRE1C, NR3C1, NKIRAS2, CCDC32,
PPP4R3B, RHOF, HOXA10, ZNF804A, CFH, PFKL, SIGLEC12, IKBKE, SYTL1, TMEM9B, LBR, MICAL2, CMTM7, RAP1GDS1, BORCS7, PHF20L1, EXOC3, DGAT1, HHEX, CISD3, CYB5R1, PARP4, GNPDA1, KLHL22, ARHGEF1,
TNFAIP8, GPX7, ITPRID2, ELF4, DCAF10, TBC1D10C, GAPVD1, ARHGAP30, WIPF1, MIS12, PPIP5K2, MYO15B, NADSYN1, CERCAM, OSGEP, ARRDC1, HSD17B11, MGST2, ATF6, ITGAL, ATP8B4, CRYL1, CARD9, IL6ST, BIVM,
ENGASE, MICOS13, FMNL1, RAB3D, ELOVL1, TTC3, TMCO1, ELMO1, TMEM109, FBRS, RBL2, H1-0, NEK6, MAP7D1, TMBIM4, ZBTB48, AK2, GGNBP2, IRF9, NCR3, IRAK4, CSK, SSH2, GPATCH11, GLRX,
TESC, SSR2, RASGRP4, RELA, MS4A4E, SFMBT2, HYCC2, MECOM, TNRC18, HEATR5B, NEK7, TDRD15, NIN, CD53, CAB39, CCDC69, DHRS4L2, VASH1, PIGY, RNASE12, TOX4, SDCCAG8, VPS26B, LOC112694756, RILPL2,
M6PR, CDK19, PREX1, SCAF11, SMARCA2, SLC46A3, TMEM123, TBC1D9, IL2RG, IDH2, RER1, WAS, NRROS, CTBS, ADPGK, GRK2, MOGAT2, SUCLG1, TCIRG1, NUP42, CHD3, ACSS2, ITPRIPL2, C5orf24, CNRIP1,
MCTP1, FKBP9, PRKAR1A, BAHCC1, DEF6, PHF2, INPP5D, CD44, BMP1, FAH, TANK, CCP110, ZEB2, PCYT1A, CELF2

Down-regulated or lower (975):
DNLZ, SHC1, WNT8B, DAZAP1, MFGE8, BOD1, FUT2, FZD9, GAL3ST3, LIN9, NEFM, SLC37A3, RUVBL1, NUP155, UBE4B, POLR1G, FNDC7, PGAM2, OLIG3, MTMR12, HELLS, WDR48, KPNA6, NACC1, PGM2L1,
BCL11B, NMU, PIP5KL1, PCDHGA4, LSM14B, CNTNAP3C, CEBPZ, MORF4L1, OCLN, JARID2, UCMA, FAM124A, NAP1L3, TUNAR, TFCP2L1, MAP3K9, SMARCA5, ZNF121, HSPD1, TASOR2, SCGB3A2, CCT3, ZNF367, PODXL, NFE2L1,
NIPAL1, ZNF146, ANKRD24, CHRNA4, BCAS4, KDM5B, COL9A3, PTPRF, GABRB3, CHST6, TCL1B, KLC3, CBX2, ZNF860, SLC25A29, TNRC6A, REXO2, PTPN14, DRAXIN, DNAJA2, MAP4, MLF1, SYT13, SMOX, SLC25A4,
KIAA1958, CLIC4, ANKRD40, WASL, EARS2, ZNF365, KLHL25, YWHAQ, CRLF1, GLI2, TRIP10, MIX23, ESRP2, SIRT1, STRN4, GOT2, ICE1, PALS2, PKP3, CNNM2, ZNF620, PTCH1, CTNNB1, MRS2, MTA3,
TEAD4, HIKESHI, RALGPS1, SNX33, FUT9, ARMCX5-GPRASP2, STAP2, ARHGEF5, LEMD1, SNCB, NANOGP8, DESI2, ENAH, FA2H, ICE2, GRIP2, BEND3, UNC13A, PTPRK, INTU, CDH2, NECTIN3, LYPD3, GTF3C4, LGR4,
GBX2, SLC24A4, GPR19, ZNF483, GPRC5B, FXR1, CTBP2, DNMT3L, COL9A1, MARVELD3, PPL, NGF, TGIF2, PATJ, ZNF532, HYCC1, FRMD6, LRP6, YTHDF2, SEMA6A, RHBDL1, JPT1, CDYL, DCAF17, DCAF12L1,
PAFAH1B2, RAMP3, HSD11B2, NR1I2, SLC1A6, SIN3B, CDR2L, SHANK2, AS3MT, NTNG2, SMPDL3B, ZNF219, SAV1, SLIRP, CPSF2, GFOD2, SLC25A13, SLC39A10, DNMBP, MFAP2, JADE1, NPM1, RAMP2, CHEK2, ORMDL3,
PLPP2, H3Y1, TMEM74, C19orf85, SYDE2, ZDHHC23, ALDH7A1, FNBP1L, PMEL, SH3GL3, UACA, SYN3, HSPB2, RALA, SET, PRMT5, LAMA4, ALPG, KDM4A, GSPT2, ITGB5, PERP, SMARCC1, FKBP4, AKIRIN1,
TARS1, MYO1E, AP2B1, KCNG3, OLFM1, DAZL, NALF1, DDX4, MMP11, MPP7, ZNF33B, FRMD5, FAM111B, FAM161A, G3BP1, ADO, MT1X, ISCA1, ZNF107, DST, THY1, UGP2, UTP20, FGFR1, VASH2,
FRRS1L, GTF3C1, GCNT2, SIX4, WWC2, NDUFAF4, REST, OBSL1, PRODH, TAGLN, MAP7, ARSK, PCGF2, SOX2, SDAD1, FIGN, BRSK2, CGN, NLN, SERPINB9, ZNF138, STC2, RESF1, ZFP57, CALY,
ENPP1, ERBB3, SHISA9, LSR, TLK2, SALL4, HJV, TLE1, VSX2, UBFD1, GRID2, FGD6, SPINT1, TPD52, B3GAT1, GDAP1L1, ZNF286A, CECR2, PSMB6, ZNF260, RPSA, USP46, RBMXL1, GALNT15, RAB5A,
TSPAN12, FBXO27, C7orf57, ELP2, ZNF398, RCAN2, PCNX2, RGL3, USP43, LLGL1, ACOXL, DUSP16, GPRIN1, FOXD3, ZYG11A, ARFGEF1, DMRTB1, RAB34, NEDD4L, CNTNAP2, PDCD2L, EPN2, GSTO2, C1orf94, CFAP298,
LARP1B, EPB41L5, ZNF724, TEDC2, FHIP1A, MSANTD3-TMEFF1, HSP90AB1, NKX2-4, ZNF507, SH3D19, NEFL, TFB1M, CMTM4, CACNG7, EPCAM, TRIM45, DOCK1, NAE1, UNC13B, RAB3IP, ZNF649, TBC1D23, SLC16A1, DDAH1, VSIG10,
SCNN1G, OPRD1, PHLPP1, CCZ1B, GRTP1, OGFOD1, AEN, PALS1, TEX10, CARD10, ID4, ZNF426, ZBTB44, MAPK4, KCNB2, MREG, LRIG3, NPY5R, ANKRD50, ZFTA, RIMKLA, TJP3, KDM1A, PPP2R1A, CDK7,
TSPAN6, CAMSAP2, PLEKHA8, RHEB, RAB3B, RAI14, TET1, B4GALT4, SH3BP4, FSD1, TLE2, HSPA4, SLC41A1, C13orf42, CCT2, CACNA1B, ZFR2, PRXL2B, PHLDA3, GPRIN2, KLHL23, C1QTNF9B, HPS3, PRDX1, MACC1,
BMS1, LOXL2, SEL1L3, MBTD1, CNTNAP3, SSB, AIF1L, LPAR3, NTHL1, TMPRSS11E, SLC35E4, GLI1, PRKAA2, MSH6, ZNF281, GLDC, FGF4, FAM169A, TGIF1, CCDC112, ERICH5, TLCD5, LARP6, NUP35, NUDT15,
FBN3, HAS3, CCDC144A, SHISAL2B, PRRX2, AP1AR, ACTL6B, CXADR, SEMA5B, DMKN, RTRAF, MARCKSL1, TRIM2, COASY, TUSC3, AP1M2, EPB41L1, BCR, KCNQ2, PGAP1, TSLIG3A, FZD7, LPAR2, NT5DC1, BRSK1,
RNF167, PPP4R4, AGO2, TEF, TIAM2, RBPMS, PRRT3, TDRD5, DSG2, CCDC74A, CCDC92B, N4BP3, TCF7L1, SEMA3F, TEAD3, SELENOI, SLC16A10, ZSCAN10, LOC102724560, CADPS2, SLC9A5, TRIM71, PPP2R3A, ETV1, NUP93,
IPO5, GNPNAT1, RAB19, KIF5C, CTNND1, SRRM3, ARIH2, PHGDH, PHLPP2, PCDH1, CLDN19, PIPOX, KIF1B, F2RL1, CNOT12, ZNF589, BSG, OAZ2, STX6, PLP1, L1TD1, GCSH, ZNF397, EXPH5, H2BC1,
PTCHD1, JADE2, CREB3L4, C1orf87, ADCY5, SMYD5, PTPRZ1, GLCCI1, PRKCI, PCMTD2, ELOVL4, TMTC3, TEAD2, DHX29, CSE1L, BTF3L4, CHRNA5, DPH2, PTK7, PALM3, NANOG, ZNF682, AJUBA, PARD6B, HAPLN3,
PLCG1, PRKG2, SCNN1A, BPTF, MTMR9, POLRMT, EEF1E1, AP3B2, MRPS9, MT1G, SLC30A3, FZD5, RRAS2, SOX3, DAG1, ZNF721, ETAA1, NREP, KLF18, IARS1, DCHS2, IRX2, USP28, KCNJ11, TMEM215,
TULP3, BMPR1A, ADAM22, CD24, PCDH11X, LPCAT1, GRB7, KNOP1, PHC1, VRTN, CHCHD6, GID8, EPHA2, CTSF, GALNT3, ACACA, KIAA1143, NPAS1, PKP4, UCHL1, C2orf69, TUBB2B, WDFY1, GNAO1, GRM4,
TNPO1, NOL6, ARVCF, RET, DOCK3, HOOK2, PDHB, TCOF1, MIS18A, C3orf52, EXTL2, DDX39B, FGF19, BSCL2, PLPPR1, ARMC9, PAWR, FANCF, TPBG, GLB1L3, TTC39C, AZIN1, SPMIP9, GNL2, B4GALT2,
INAVA, G3BP2, GRPEL2, CSNK2A2, AKTIP, NR2F6, TUBB2A, KCMF1, OSBPL10, EIF2AK4, FAXC, SIX5, MAL2, TRHDE, RASSF8, ACVR2B, CASC3, ESCO1, STYK1, ADGRA3, TCFL5, CTNNA1, ST8SIA3, MED20, MPP2,
SPTAN1, LRIG2, KRT18, ZNF778, HEATR1, NDUFS5, TUBB3, NCAN, PRAG1, GABRA5, RBFOX2, GAREM1, TCF7L2, DDIAS, ERBB2, CCDC172, PRSS8, MYH10, CA10, UNG, RRM2B, ZMYM2, EIF4E, STIP1, CHP2,
SUMO1, DOK5, CALD1, ADCY1, IRF6, JMY, GSTP1, FAM229B, PLPPR5, PALB2, DZIP3, VSTM2B, DFFA, SMAD4, MEGF10, LIN28A, RTP1, GPR26, HOOK1, PSMA2, OCIAD2, ARL6, ZC3H14, TAFA5, TRIML2,
GJC3, FBXO28, GPR176, SIAH1, ALDH1A3, GARIN1B, TANK, JPH3, CNMD, MORN4, METTL16, IGSF9, ACBD7, RCC2, USP54, FAM131B, YAP1, RPS6KC1, ERH, C2orf15, CADM4, NLGN1, PARG, HSPE1, MAP4K3,
COBL, CDIP1, ARMH4, ECT2, CRIPTO3, PLA2G12A, EPHA1, MAGEA3, KIF5A, SCLY, LRRC49, CACNG5, MARS1, TBC1D16, DPPA2, CHST4, GJD3, DPYSL5, PACSIN3, DIDO1, DHX33, ENOPH1, CPT1C, SLC39A14, KCNS3,
LRGUK, ZNF273, SCAMP5, PTPN4, SLCO5A1, SEPTIN3, PPM1J, EPB41L4B, RPRD1A, LRRN1, PIAS2, PDHX, IPO11, DAB2IP, MYO5B, KDF1, CDC42BPB, FILIP1, RND2, ORC3, ZNF8, WWC1, LUZP1, MTF2, REEP2,
CNN3, MTOR, SYNE2, TMEM125, CHML, SNRPF, ZNF677, CARMIL2, FIGNL2, RIMS4, ENPP5, RARG, FGF13, ACOD1, GH2, NEB, C17orf75, ZFYVE9, ZBTB39, AKT3, FGF1, SENP3, ZNF614, GIGYF1, AUTS2,
ZNF90, CFAP99, CACNA2D1, TAF6, TMEM130, ZNF770, TRIM37, ADAM23, POLR3G, CRMP1, ASTN2, ARHGEF4, MEX3D, SEPHS1, SEMG1, CABYR, MSI1, ARFGEF3, ZNF814, MDK, RASAL2, HSPBP1, LRATD2, SLC6A9, B3GALT5,
PFKFB2, BAIAP2L1, IL11, NR6A1, TERF1, RASL10B, IL34, KLHL7, NDRG4, ARHGAP42, CCDC177, SLC38A2, DROSHA, ANKS6, SPECC1, ADCY2, SNRPN, MYO6, PAIP2B, NXN, SRFBP1, ZSCAN2, FGFR3, WIF1, DPPA3,
SCG3, MAPK8IP1, NALF2, RAB11FIP4, TUFT1, DPPA4, MAP9, SINHCAF, ARHGEF28, CLDN3, GTPBP1, NGRN, TCEA1, RABGAP1L, MRPL10, GTF2I, MARVELD2, LRRC47, C1orf198, SOX8, ADRA2B, CCT5, TENT5B, PROKR2, CFC1,
ZNF114, TPM2, PIK3C2A, MSH2, CD200, BEND4, GRB14, WDR12, KCTD3, CACHD1, MRPL3, LY6L, GPC2, SPSB4, NR1D2, GPBP1, ZNF678, QSER1, ZCCHC17, LCK, LARGE2, ABHD17C, PTPRS, ADSS2, TMSB15B,
TPM1, IGF1R, B3GALT1, NAA15, HRH3, SERBP1, KIZ, CCT4, EPS8L2, USP44, SLC2A14, MAGI2, WDHD1, CLDN7, SALL2, CELF1, LLGL2, CTNND2, FBLIM1, VWA2, TRO, TYRO3, XPO1, PRMT1, MARK1,
NUP205, ZNF569, NECTIN2, PRKAB2, PLEKHA1, UNC119B, ANKRD18B, ATMIN, CCDC186, HABP4, RGMA, BOK, MCU, LNX1, MT1H, SSTR5, DNER, STRBP, MYSM1, SGSM1, INA, SACK1G, CAVIN4, CRIP3, LARS1,
AFDN, TMEM200A, CCDC169, ARHGEF19, CTSV, STEAP2, NKX1-2, UCK2, NAA50, PRKCZ, OGA, ARHGEF16, IGF2BP3, MCF2L2, UBE2G1, EPHB4, ZBTB3, ZFP42, TJP1, FGFR4, PARD3, PFDN4, ADH5, NBEA, FSTL1,
NR2C1, EZR, GSKIP, MTCL1, LAD1, PLEKHA5, OLFM2, UBE2E3, NEO1, SNX7, NMNAT2, ZNF462, TDRP, SPIN3, USO1, CARHSP1, IGSF3, ZNF202, WNT8A, YBX2, DHX57, PGM3, MAD2L2, BRINP1, CNKSR3,
CA14, ZBTB8B, DTX3, GSC, SPNS1, ARHGAP8, CCNJL, C1QL2, ZNF101, ELF3, LARS2, CNIH2, PAICS, GAREM2, GDPD2, ARL2, ADGRA1, CHMP4C, HMGA1, TIMM23, ZNF749, FAM171A2, NTMT2, GALNTL6, RCOR2

Gene list: GSE176008 8 V 1 AZACITIDINE HUMAN
Study: GSE176008
